Set: Benproperine (phosphate)_HCT15
Species: Homo sapiens
Database: Harmonizome dataset Tahoe Therapeutics Tahoe 100M Perturbation Atlas
Description: Benproperine (phosphate) perturbation in HCT15 cell line (Tahoe Therapeutics)
Set type: drug perturbation
Association: gene-drug perturbation associations by differential expression of gene following drug perturbation
Measurement: gene expression by RNA-seq

Increased expression (100):
HSPA5, NUP58, TMSB10, P4HB, PTMA, TOP2A, P4HA1, GOLGA4, HSP90AA1, GARS1, ERRFI1, RUNX1, RBPJ, ERO1A, USP3, RNMT, UBA6, MARK3, RAB6A, SPAG9, BTAF1, FAM117B, PSMD14, TSC22D2, RLF,
GBE1, TRIO, CNOT2, TEAD1, ESYT2, BNIP3L, ELL2, DLG1, WSB1, FOXO3, UBA2, RCOR1, ZFC3H1, NOP58, MAP3K13, CALM2, DYRK1A, BLZF1, LMAN1, TRIM33, RIOK3, TPT1, SUCO, PPP2R2A, PRRC2C,
S100A10, CDCP1, KDM7A, SGO2, UACA, UGCG, PDK3, ANKRD11, MKLN1, FAM193A, PLOD2, IPO7, FAM107B, WDR45B, MAP2K1, TENT2, CTNNA1, HJURP, ZSWIM6, USP37, EGFR, FTL, TRAM1, FBL, AGO3,
CLINT1, SRP54, CRIM1, ANLN, ATP13A3, DIAPH3, HERPUD1, LRRFIP1, HNRNPA3, ERBIN, PROSER2, SLK, ARL6IP1, MIMS1, SH3GL1, BZW1, MT2A, PSD3, UBAP1, USP36, SLC2A3, HYCC2, FN1, HERC4, PIK3C2A

Decreased expression (100):
IMMP2L PRELID2 FAT1 GAPDH RAD51B FHIT MBD5 LRBA TMTC2 KDM4C VCL PATJ ZBTB20 TXNRD1 ANK3 EXOC4 SCD AGAP1 CANX ARF4 TENM3 SQSTM1 PARP4 GOLGB1 SUMF1
TNFRSF10B MYO9A METTL15 LSR EEF2 BBS9 SPIDR PKP2 RRBP1 EGR1 ANKRD12 NF1 N4BP2L2 TPM4 ZNF638 BBX LPP TBC1D5 TAS2R14 ZC3H12B FUS MED13L TCF12 RPL26 BPTF
PDZD8 RPL4 ARB2A HDAC8 MYCBP2 UBXN4 ARHGEF12 ELF2 BCAS3 ZSWIM5 HNRNPH1 KIAA1217 RBBP6 LDLR TBC1D4 POLR2A SON SERPINB1 BABAM2 NQO1 EXOC6B WWOX PHF3 GPHN NEBL
YAP1 UTRN FOXP1 FBXL17 SHROOM3 JMJD1C EPB41 WWC2 RNF213 AEBP2 GPBP1L1 LOC112694756 UGDH DENND4C ATXN1 HOXB3 SPTBN1 CD2AP AKAP9 SEC31A FER HNRNPC RBM39 NFIA MLLT3
